# CRCGN010_HEPG2_24H:L22

Organism: Homo sapiens
Source: Harmonizome dataset Carcinogenome Chemical Perturbation Carcinogenicity Signatures
Set type: small molecule perturbation
Association: gene-small molecule perturbation associations by differential expression of gene following small molecule perturbation
Measurement: gene expression by L1000 assay

sulfuric acid compound with 2-methyl-1,4-benzenediamine (1:1) 2.61 um perturbation at 24 h in HEPG2 (Carcinogenome)

Increased expression (33):
NR3C1 MNAT1 GPER1 CXCL2 IKBKE CHMP6 ABCC5 CARMIL1 CIAO3 CSK IDE CYCS BACE2 MAP7 JADE2 NUDT9 CDPF1 LOC122526780 AMDHD2 VAT1 PSMB8 GATA2 MVP P4HTM TXNRD1
SLC38A6 SMARCD2 ICAM1 HERC6 STIMATE CDK19 CDK6 GPATCH8

Decreased expression (35):
- CCNB2 (cyclin B2)
- CASP7 (caspase 7)
- ADI1 (acireductone dioxygenase 1)
- GTPBP8 (GTP binding protein 8)
- HERPUD1 (homocysteine inducible ER protein with ubiquitin like domain 1)
- LDHD (lactate dehydrogenase D)
- SLC35F2 (solute carrier family 35 member F2)
- SNX11 (sorting nexin 11)
- HMG20B (high mobility group 20B)
- RAI14 (retinoic acid induced 14)
- LSM5 (LSM5 homolog, U6 small nuclear RNA and mRNA degradation associated)
- TSEN2 (tRNA splicing endonuclease subunit 2)
- GNAS (GNAS complex locus)
- DNAJA3 (DnaJ heat shock protein family (Hsp40) member A3)
- CDC25B (cell division cycle 25B)
- EIF5 (eukaryotic translation initiation factor 5)
- KDM3A (lysine demethylase 3A)
- CHIC2 (cysteine rich hydrophobic domain 2)
- RNF167 (ring finger protein 167)
- NRIP1 (nuclear receptor interacting protein 1)
- PKIG (cAMP-dependent protein kinase inhibitor gamma)
- VDAC1 (voltage dependent anion channel 1)
- ZMIZ1 (zinc finger MIZ-type containing 1)
- MRPS2 (mitochondrial ribosomal protein S2)
- IARS2 (isoleucyl-tRNA synthetase 2, mitochondrial)
- PPOX (protoporphyrinogen oxidase)
- HSD17B11 (hydroxysteroid 17-beta dehydrogenase 11)
- DNM1L (dynamin 1L)
- ATP6V1D (ATPase H+ transporting V1 subunit D)
- NPTXR (neuronal pentraxin receptor)
- SETD6 (SET domain containing 6, protein lysine methyltransferase)
- FAM13B (family with sequence similarity 13 member B)
- AP2S1 (adaptor related protein complex 2 subunit sigma 1)
- ATP5ME (ATP synthase membrane subunit e)
- C5 (complement C5)
